Organism: Homo sapiens
Source: Enrichr library LINCS L1000 Chem Pert
Set type: genes differentially expressed after treatment with a drug or compound
Resource: https://clue.io/

Up-regulated or higher (62):
- BAHD1 (bromo adjacent homology domain containing 1)
- YKT6 (YKT6 vesicular SNARE protein)
- EPOR (erythropoietin receptor)
- TIMP2 (TIMP metallopeptidase inhibitor 2)
- ACTL8 (actin like 8)
- ATXN7L1 (ataxin 7 like 1)
- GOLGB1 (golgin B1)
- KLHL21 (kelch like family member 21)
- EP300 (EP300 lysine acetyltransferase)
- POLR2K (RNA polymerase II, I and III subunit K)
- MPC2 (mitochondrial pyruvate carrier 2)
- TARBP1 (tRNA guanosine 2 -O-methyltransferase TARBP1)
- CYP3A43 (cytochrome P450 family 3 subfamily A member 43)
- ANKRD12 (ankyrin repeat domain 12)
- ARHGAP26 (Rho GTPase activating protein 26)
- CASKIN2 (CASK interacting protein 2)
- APC (APC regulator of Wnt signaling pathway)
- G6PC2 (glucose-6-phosphatase catalytic subunit 2)
- CD81 (CD81 molecule)
- ARL6IP4 (ARF like GTPase 6 interacting protein 4)
- GZMA (granzyme A)
- UFM1 (ubiquitin fold modifier 1)
- ARPP19 (cAMP regulated phosphoprotein 19)
- ERVMER34-1 (endogenous retrovirus group MER34 member 1, envelope)
- FZD1 (frizzled class receptor 1)
- DLX5 (distal-less homeobox 5)
- TMEM97 (transmembrane protein 97)
- JADE2 (jade family PHD finger 2)
- GGTLC2 (gamma-glutamyltransferase light chain 2)
- ALMS1 (ALMS1 centrosome and basal body associated protein)
- ACACB (acetyl-CoA carboxylase beta)
- CALM1 (calmodulin 1)
- ZSCAN12 (zinc finger and SCAN domain containing 12)
- DNAH9 (dynein axonemal heavy chain 9)
- ARFIP2 (ARF interacting protein 2)
- SPX (spexin hormone)
- CPNE3 (copine 3)
- APBA1 (amyloid beta precursor protein binding family A member 1)
- BCL7A (BAF chromatin remodeling complex subunit BCL7A)
- CORO1A (coronin 1A)
- ZNHIT2 (zinc finger HIT-type containing 2)
- SESN1 (sestrin 1)
- NPBWR2 (neuropeptides B and W receptor 2)
- EIF4EBP1 (eukaryotic translation initiation factor 4E binding protein 1)
- ABCE1 (ATP binding cassette subfamily E member 1)
- CYB5R4 (cytochrome b5 reductase 4)
- KAZN (kazrin, periplakin interacting protein)
- CLN3 (CLN3 lysosomal/endosomal transmembrane protein, battenin)
- HOXA10 (homeobox A10)
- LIPA (lipase A, lysosomal acid type)
- ZNF783 (zinc finger protein 783)
- ABCA1 (ATP binding cassette subfamily A member 1)
- CDK6 (cyclin dependent kinase 6)
- NPRL2 (NPR2 like, GATOR1 complex subunit)
- ATP8A1 (ATPase phospholipid transporting 8A1)
- OPLAH (5-oxoprolinase, ATP-hydrolysing)
- ADORA1 (adenosine A1 receptor)
- CPNE6 (copine 6)
- APOE (apolipoprotein E)
- EPS8 (EGFR pathway substrate 8, signaling adaptor)
- SLC14A2 (solute carrier family 14 member 2)
- CYLD (CYLD lysine 63 deubiquitinase)

Down-regulated or lower (80):
GPD2, PPIA, HUNK, MAPRE3, HFE, TEX264, LOXL2, ZNF586, NRP1, CEBPZ, NPY, KCNK15, INF2, KERA, PRR16, PTPRC, FRMPD4, KRT13, SLC27A3, MAP4K5, GAR1, GNL3L, KRT12, CBX8, IGFBP1,
TNPO2, NCK2, ARMH3, HOXA11, SLCO5A1, COX7C, NPM3, NR4A2, NTRK2, ABR, GAPDH, CENPC, CTNNAL1, AP3S2, IGHM, NPM1, CASP1, ANK1, COLGALT2, ADCK2, DDB1, LGR4, RENBP, YRDC, H2BC8,
ATAD2, PARD3, TGM2, EML3, AOX1, TAX1BP1, ATP6V0A2, LGI2, IFNA14, IGFALS, LTBR, AHNAK, AKR1C3, FERMT2, ARL6IP1, EID1, HSPH1, BBS4, DICER1, PNOC, BTF3P11, PDE4DIP, BRD3OS, IMPG1, HEG1,
IGF2R, NRIP3, FAH, PPP1R9A, PPFIBP2

Gene set: CPC006 NCIH1836 6H-emetine dihydrochloride hydrate (74)-0.63
